9-ING-41_HS-578T
Homo sapiens, Harmonizome dataset Tahoe Therapeutics Tahoe 100M Perturbation Atlas

9-ING-41 perturbation in HS-578T cell line (Tahoe Therapeutics)

Set type: drug perturbation
Association: gene-drug perturbation associations by differential expression of gene following drug perturbation
Measurement: gene expression by RNA-seq

Increased expression (100):
- GAPDH (glyceraldehyde-3-phosphate dehydrogenase)
- MT2A (metallothionein 2A)
- VIM (vimentin)
- GBE1 (1,4-alpha-glucan branching enzyme 1)
- TGFBI (transforming growth factor beta induced)
- NKAIN3 (sodium/potassium transporting ATPase interacting 3)
- ENO1 (enolase 1)
- PLOD2 (procollagen-lysine,2-oxoglutarate 5-dioxygenase 2)
- EXT1 (exostosin glycosyltransferase 1)
- TIMP3 (TIMP metallopeptidase inhibitor 3)
- IFI6 (interferon alpha inducible protein 6)
- EIF1 (eukaryotic translation initiation factor 1)
- CD44 (CD44 molecule (IN blood group))
- RPS8 (ribosomal protein S8)
- RPS6 (ribosomal protein S6)
- CXCL8 (C-X-C motif chemokine ligand 8)
- RPS12 (ribosomal protein S12)
- FNDC3B (fibronectin type III domain containing 3B)
- CDH13 (cadherin 13)
- B2M (beta-2-microglobulin)
- ACTG1 (actin gamma 1)
- PSD3 (pleckstrin and Sec7 domain containing 3)
- RPL37A (ribosomal protein L37a)
- GOLGB1 (golgin B1)
- ZBTB20 (zinc finger and BTB domain containing 20)
- NDRG1 (N-myc downstream regulated 1)
- RPS3 (ribosomal protein S3)
- IGFBP7 (insulin like growth factor binding protein 7)
- SQSTM1 (sequestosome 1)
- STC1 (stanniocalcin 1)
- ATXN1 (ataxin 1)
- LRRFIP1 (LRR binding FLII interacting protein 1)
- ZSWIM6 (zinc finger SWIM-type containing 6)
- MBNL1 (muscleblind like splicing regulator 1)
- SEC61A1 (SEC61 translocon subunit alpha 1)
- ALCAM (activated leukocyte cell adhesion molecule)
- HSP90AB1 (heat shock protein 90 alpha family class B member 1)
- ITGA2 (integrin subunit alpha 2)
- HDAC9 (histone deacetylase 9)
- HLA-B (major histocompatibility complex, class I, B)
- RACK1 (receptor for activated C kinase 1)
- LPP (LIM domain containing preferred translocation partner in lipoma)
- NAV1 (neuron navigator 1)
- LGALS1 (galectin 1)
- TPT1 (tumor protein, translationally-controlled 1)
- EEF2 (eukaryotic translation elongation factor 2)
- ISG15 (ISG15 ubiquitin like modifier)
- IFITM3 (interferon induced transmembrane protein 3)
- RPS19 (ribosomal protein S19)
- RPL35A (ribosomal protein L35a)
- ATP2B4 (ATPase plasma membrane Ca2+ transporting 4)
- RPS15 (ribosomal protein S15)
- ST3GAL1 (ST3 beta-galactoside alpha-2,3-sialyltransferase 1)
- PDLIM5 (PDZ and LIM domain 5)
- RPS17 (ribosomal protein S17)
- RPS23 (ribosomal protein S23)
- HSP90AA1 (heat shock protein 90 alpha family class A member 1)
- RPL26 (ribosomal protein L26)
- RPL7 (ribosomal protein L7)
- SERPINE2 (serpin family E member 2)
- INHBA (inhibin subunit beta A)
- SP100 (SP100 nuclear body protein)
- RPL37 (ribosomal protein L37)
- LIMS1 (LIM zinc finger domain containing 1)
- RBMS3 (RNA binding motif single stranded interacting protein 3)
- ASPH (aspartate beta-hydroxylase)
- RPL9 (ribosomal protein L9)
- SLC38A2 (solute carrier family 38 member 2)
- RPL23 (ribosomal protein L23)
- RPL36 (ribosomal protein L36)
- VCL (vinculin)
- HIVEP2 (HIVEP zinc finger 2)
- EGFR (epidermal growth factor receptor)
- ATF4 (activating transcription factor 4)
- RPLP2 (ribosomal protein lateral stalk subunit P2)
- PARP14 (poly(ADP-ribose) polymerase family member 14)
- CNTN5 (contactin 5)
- S100A10 (S100 calcium binding protein A10)
- ANKRD12 (ankyrin repeat domain 12)
- RPL12 (ribosomal protein L12)
- IL6 (interleukin 6)
- RPL18 (ribosomal protein L18)
- CSNK1A1 (casein kinase 1 alpha 1)
- RPS11 (ribosomal protein S11)
- RPS2 (ribosomal protein S2)
- NFATC2 (nuclear factor of activated T cells 2)
- RND3 (Rho family GTPase 3)
- RPS13 (ribosomal protein S13)
- CALD1 (caldesmon 1)
- RABGEF1 (RAB guanine nucleotide exchange factor 1)
- RPL8 (ribosomal protein L8)
- NFE2L1 (NFE2 like bZIP transcription factor 1)
- RPL11 (ribosomal protein L11)
- DST (dystonin)
- RPS25 (ribosomal protein S25)
- SON (SON DNA and RNA binding protein)
- STAT1 (signal transducer and activator of transcription 1)
- ANKRD28 (ankyrin repeat domain 28)
- LDHA (lactate dehydrogenase A)
- IFITM1 (interferon induced transmembrane protein 1)

Decreased expression (100):
- HSPA5 (heat shock protein family A (Hsp70) member 5)
- COL6A3 (collagen type VI alpha 3 chain)
- FN1 (fibronectin 1)
- COL1A1 (collagen type I alpha 1 chain)
- ATP13A3 (ATPase 13A3)
- IGFBP3 (insulin like growth factor binding protein 3)
- COL1A2 (collagen type I alpha 2 chain)
- TRIO (trio Rho guanine nucleotide exchange factor)
- NAMPT (nicotinamide phosphoribosyltransferase)
- PTMA (prothymosin alpha)
- HSP90B1 (heat shock protein 90 beta family member 1)
- ERO1A (endoplasmic reticulum oxidoreductase 1 alpha)
- ZNF292 (zinc finger protein 292)
- USP3 (ubiquitin specific peptidase 3)
- ITGA5 (integrin subunit alpha 5)
- UBR5 (ubiquitin protein ligase E3 component n-recognin 5)
- LOX (lysyl oxidase)
- ICAM1 (intercellular adhesion molecule 1)
- SPAG9 (sperm associated antigen 9)
- QKI (QKI, KH domain containing RNA binding)
- ELL2 (elongation factor for RNA polymerase II 2)
- WSB1 (WD repeat and SOCS box containing 1)
- RLF (RLF zinc finger)
- LOXL2 (lysyl oxidase like 2)
- LMAN1 (lectin, mannose binding 1)
- MYH9 (myosin heavy chain 9)
- TM4SF1 (transmembrane 4 L six family member 1)
- MT1X (metallothionein 1X)
- CADM1 (cell adhesion molecule 1)
- CANX (calnexin)
- RAD21 (RAD21 cohesin complex component)
- CALR (calreticulin)
- BHLHE40 (basic helix-loop-helix family member e40)
- KDM3A (lysine demethylase 3A)
- P4HA2 (prolyl 4-hydroxylase subunit alpha 2)
- ZFAND3 (zinc finger AN1-type containing 3)
- SPARC (secreted protein acidic and cysteine rich)
- TFG (trafficking from ER to golgi regulator)
- CAMTA1 (calmodulin binding transcription activator 1)
- ANXA2 (annexin A2)
- SERPINE1 (serpin family E member 1)
- YWHAQ (tyrosine 3-monooxygenase/tryptophan 5-monooxygenase activation protein theta)
- TNFRSF10B (TNF receptor superfamily member 10b)
- CAVIN1 (caveolae associated protein 1)
- MARCHF6 (membrane associated ring-CH-type finger 6)
- FXR1 (FMR1 autosomal homolog 1)
- ACSL3 (acyl-CoA synthetase long chain family member 3)
- RBM39 (RNA binding motif protein 39)
- COPB2 (coat protein complex I subunit beta 2)
- PPP2R2A (protein phosphatase 2 regulatory subunit Balpha)
- FTH1 (ferritin heavy chain 1)
- TSC22D2 (TSC22 domain family member 2)
- COL7A1 (collagen type VII alpha 1 chain)
- SQLE (squalene epoxidase)
- SLC5A3 (solute carrier family 5 member 3)
- PRRC1 (proline rich coiled-coil 1)
- YBX1 (Y-box binding protein 1)
- HMGA2 (high mobility group AT-hook 2)
- BZW1 (basic leucine zipper and W2 domains 1)
- PDE10A (phosphodiesterase 10A)
- DYRK1A (dual specificity tyrosine phosphorylation regulated kinase 1A)
- HOOK2 (hook microtubule tethering protein 2)
- GOLGA4 (golgin A4)
- SLC25A36 (solute carrier family 25 member 36)
- MATR3 (matrin 3)
- ITGB1 (integrin subunit beta 1)
- COL4A1 (collagen type IV alpha 1 chain)
- NFIX (nuclear factor I X)
- NPEPPS (aminopeptidase puromycin sensitive)
- OGA (O-GlcNAcase)
- KMT2E (lysine methyltransferase 2E (inactive))
- ANKRD11 (ankyrin repeat domain 11)
- PXDN (peroxidasin)
- POSTN (periostin)
- TFPI (tissue factor pathway inhibitor)
- TNIP1 (TNFAIP3 interacting protein 1)
- PPP1CB (protein phosphatase 1 catalytic subunit beta)
- RASA2 (RAS p21 protein activator 2)
- PJA2 (praja ring finger ubiquitin ligase 2)
- TRAM2 (translocation associated membrane protein 2)
- RHEB (Ras homolog, mTORC1 binding)
- COL4A2 (collagen type IV alpha 2 chain)
- SETD5 (SET domain containing 5)
- NDFIP1 (Nedd4 family interacting protein 1)
- PDE8A (phosphodiesterase 8A)
- HILPDA (hypoxia inducible lipid droplet associated)
- RBPJ (recombination signal binding protein for immunoglobulin kappa J region)
- RICTOR (RPTOR independent companion of MTOR complex 2)
- PDPK1 (3-phosphoinositide dependent protein kinase 1)
- FOXJ3 (forkhead box J3)
- WDR45B (WD repeat domain 45B)
- RRBP1 (ribosome binding protein 1)
- SLC20A1 (solute carrier family 20 member 1)
- ADAM9 (ADAM metallopeptidase domain 9)
- CLINT1 (clathrin interactor 1)
- TPM4 (tropomyosin 4)
- AZIN1 (antizyme inhibitor 1)
- HELZ (helicase with zinc finger)
- IER3IP1 (immediate early response 3 interacting protein 1)
- SKIC3 (SKI3 subunit of superkiller complex)
